LJP009 HT29 24H-PD-0325901-1.11
Homo sapiens, Enrichr library LINCS L1000 Chem Pert

Set type: genes differentially expressed after treatment with a drug or compound
Resource: https://clue.io/

Up-regulated or higher (118):
TNFSF10, CDK19, WDTC1, DEFB1, NNT, ALDH7A1, MAN2A1, CAPG, BIK, TRIM8, FCGBP, PXDN, CD24, MYO6, OLFM4, FAM13B, GRAMD2B, NEU1, TOX3, KRT20, FUCA1, RNF103, CEBPA, MAGED2, ABAT,
FMR1, SH3BGRL, SOX4, SLC35E2B, CALCOCO1, HSPB1, SERINC5, QPRT, RAB9A, HBP1, CEACAM6, AOC1, TUBA1A, TST, MFAP5, TTC3, PIK3C2B, DHX40, SLC26A3, TPP1, CDH17, LGR5, GLUL, ANPEP, EFNA1,
MARCHF8, SEL1L3, LCN2, GOLPH3L, TXNIP, CHMP2A, SLC26A2, ATP9A, PDCD4, PDZK1IP1, PRUNE1, GABARAPL2, ARMCX1, CLCA1, BTG1, TMEM59, SGK1, MXI1, UCP2, GABARAPL1, DUSP10, SESN1, CDKN1C, KLHL24, PINK1,
UBL3, MAF, BEX1, AFF1, ADD3, ORAI3, BASP1, MAOA, N4BP2L2, GSN, PBXIP1, CBLB, ITFG1, WBP1L, RARRES1, YPEL5, DECR1, CCNG2, TSC22D3, FOXO4, PIK3IP1, MGST3, HECA, RETREG1, MVP,
CTSA, SELENOP, GLRX, AAMDC, PCMTD2, TOX, RSRP1, PHACTR2, VAT1, CELF2, HMOX1, SLPI, NRIP1, NLGN4X, WIPI1, ERBB3, NDRG1, FOXO3

Down-regulated or lower (117):
- POLR1G (RNA polymerase I subunit G)
- CCDC86 (coiled-coil domain containing 86)
- IGL (immunoglobulin lambda locus)
- GCH1 (GTP cyclohydrolase 1)
- COL5A2 (collagen type V alpha 2 chain)
- ENO1 (enolase 1)
- CSRP1 (cysteine and glycine rich protein 1)
- PUS7 (pseudouridine synthase 7)
- EIF5A (eukaryotic translation initiation factor 5A)
- SCGB1D2 (secretoglobin family 1D member 2)
- GARS1 (glycyl-tRNA synthetase 1)
- SCGB2A2 (secretoglobin family 2A member 2)
- AK4 (adenylate kinase 4)
- MRTO4 (MRT4 homolog, ribosome maturation factor)
- MTHFD2 (methylenetetrahydrofolate dehydrogenase (NADP+ dependent) 2, methenyltetrahydrofolate cyclohydrolase)
- NOLC1 (nucleolar and coiled-body phosphoprotein 1)
- DTL (denticleless E3 ubiquitin protein ligase adapter)
- CENPU (centromere protein U)
- ELOVL6 (ELOVL fatty acid elongase 6)
- LPAR1 (lysophosphatidic acid receptor 1)
- MCM6 (minichromosome maintenance complex component 6)
- LTF (lactotransferrin)
- TYMS (thymidylate synthetase)
- CDC20 (cell division cycle 20)
- FKBP11 (FKBP prolyl isomerase 11)
- CCDC85B (coiled-coil domain containing 85B)
- RANBP1 (RAN binding protein 1)
- EREG (epiregulin)
- C7 (complement C7)
- SLIRP (SRA stem-loop interacting RNA binding protein)
- GZMB (granzyme B)
- GAL (galanin and GMAP prepropeptide)
- LSM5 (LSM5 homolog, U6 small nuclear RNA and mRNA degradation associated)
- PAICS (phosphoribosylaminoimidazole carboxylase and phosphoribosylaminoimidazolesuccinocarboxamide synthase)
- FST (follistatin)
- COL15A1 (collagen type XV alpha 1 chain)
- MAP1B (microtubule associated protein 1B)
- EIF1AX (eukaryotic translation initiation factor 1A X-linked)
- WDR43 (WD repeat domain 43)
- MCM4 (minichromosome maintenance complex component 4)
- FEN1 (flap structure-specific endonuclease 1)
- DPH2 (diphthamide biosynthesis 2)
- CKS1B (CDC28 protein kinase regulatory subunit 1B)
- MYC (MYC proto-oncogene, bHLH transcription factor)
- SDF2L1 (stromal cell derived factor 2 like 1)
- CKAP4 (cytoskeleton associated protein 4)
- NQO1 (NAD(P)H quinone dehydrogenase 1)
- PARP2 (poly(ADP-ribose) polymerase 2)
- PHLDA1 (pleckstrin homology like domain family A member 1)
- HAT1 (histone acetyltransferase 1)
- BOP1 (BOP1 ribosomal biogenesis factor)
- DDX21 (DExD-box helicase 21)
- MCM10 (minichromosome maintenance 10 replication initiation factor)
- BIRC5 (baculoviral IAP repeat containing 5)
- GINS2 (GINS complex subunit 2)
- IGF1 (insulin like growth factor 1)
- SHC1 (SHC adaptor protein 1)
- NME1 (NME/NM23 nucleoside diphosphate kinase 1)
- CDC6 (cell division cycle 6)
- ITGB5 (integrin subunit beta 5)
- SRM (spermidine synthase)
- TRIP13 (thyroid hormone receptor interactor 13)
- CAVIN1 (caveolae associated protein 1)
- POLR3G (RNA polymerase III subunit G)
- FASN (fatty acid synthase)
- NOP16 (NOP16 nucleolar protein)
- MCM3 (minichromosome maintenance complex component 3)
- NOP56 (NOP56 ribonucleoprotein)
- PCNA (proliferating cell nuclear antigen)
- SFRP1 (secreted frizzled related protein 1)
- ANXA1 (annexin A1)
- TIPIN (TIMELESS interacting protein)
- HSPA8 (heat shock protein family A (Hsp70) member 8)
- SOX9 (SRY-box transcription factor 9)
- NLE1 (notchless homolog 1)
- RFC2 (replication factor C subunit 2)
- SNRPD1 (small nuclear ribonucleoprotein D1 polypeptide)
- FABP5 (fatty acid binding protein 5)
- MRPL3 (mitochondrial ribosomal protein L3)
- CCR2 (C-C motif chemokine receptor 2)
- KCTD12 (potassium channel tetramerization domain containing 12)
- EGR3 (early growth response 3)
- ODC1 (ornithine decarboxylase 1)
- SNRPB (small nuclear ribonucleoprotein polypeptides B and B1)
- SRPX (sushi repeat containing protein X-linked)
- DKC1 (dyskerin pseudouridine synthase 1)
- IL33 (interleukin 33)
- CILP (cartilage intermediate layer protein)
- DUSP6 (dual specificity phosphatase 6)
- CCNA2 (cyclin A2)
- ABCE1 (ATP binding cassette subfamily E member 1)
- POLE2 (DNA polymerase epsilon 2, accessory subunit)
- DDX10 (DEAD-box helicase 10)
- PUM3 (pumilio RNA binding family member 3)
- NFIB (nuclear factor I B)
- CDC25A (cell division cycle 25A)
- CSE1L (chromosome segregation 1 like)
- WDR12 (WD repeat domain 12)
- PYCR1 (pyrroline-5-carboxylate reductase 1)
- BYSL (bystin like)
- COL6A1 (collagen type VI alpha 1 chain)
- CA12 (carbonic anhydrase 12)
- CPE (carboxypeptidase E)
- C1QBP (complement C1q binding protein)
- HSPD1 (heat shock protein family D (Hsp60) member 1)
- SERPINB5 (serpin family B member 5)
- SERPINE2 (serpin family E member 2)
- IER3 (immediate early response 3)
- TMEM97 (transmembrane protein 97)
- DKK1 (dickkopf Wnt signaling pathway inhibitor 1)
- RFC3 (replication factor C subunit 3)
- PHLDA2 (pleckstrin homology like domain family A member 2)
- RRS1 (regulator of ribosome synthesis 1)
- FOSL1 (FOS like 1, AP-1 transcription factor subunit)
- DPT (dermatopontin)
- IFRD2 (interferon related developmental regulator 2)
- UBE2S (ubiquitin conjugating enzyme E2 S)
